Organism: Homo sapiens
Source: Enrichr library LINCS L1000 Chem Pert
Set type: genes differentially expressed after treatment with a drug or compound
Resource: https://clue.io/

Up-regulated or higher (78):
ADCYAP1, ADRA1A, AGER, AGK, ALDH1A3, ALPK1, AP3B1, ARG2, ASRGL1, ATP2C1, CAPRIN1, CEP57, CEP76, CPD, DICER1, DTL, FBLN2, FBXO24, FPGS, G3BP2, GRK6, H1-10, HIGD2A, HNRNPM, HSP90B1,
HSPH1, IGHM, IL27RA, ISG20L2, ITGB1BP1, KCND3, KCNQ2, KIRREL1, LDB1, LHCGR, MAP2K2, MAP3K7, MEIS3P1, MLEC, MSX1, MTMR1, MTMR7, NARS1, NBR1, NCAPD2, NCR3, NEU2, NPTN, NR0B1, NR0B2,
PAX4, PKLR, PLCE1, PPAN, PPFIBP2, PPM1G, PRAF2, PROM1, PRPSAP2, PTK2B, PTMA, RRP1B, SIGLEC8, SLC27A3, TAF1D, TCP11L1, TCTA, TM4SF1, WASHC3, WFDC8, XK, ZNF10, ZNF174, ZNF783, ZNF79,
ZNF821, ZNHIT2, ZNHIT6

Down-regulated or lower (74):
PSMC6 AIMP2 ASGR2 CDC14B DNAJC4 CSH1 CRB1 ICAM1 ARIH2 CCN2 HBB ENPP1 ASAP3 IGFBP1 CASP3 HNRNPH3 EREG EXOC3 ATXN7L1 STK10 SCAND1 GRAMD1C IFNA2 EEF1D JMJD6
TMEM230 PRSS23 DNAJC22 BRCA2 LPGAT1 APOC4 ALOX12 CCL5 IPO13 EED SH3BP5 DCAF8 DEPDC5 CDC14A BNIP3L SQOR KIF14 RASGRF1 DHRS2 H4C4 IL1B RUVBL1 GNPDA1 KHDC4 CCND3
CACNB1 CHST3 CHI3L1 FOLH1 PAX8 BAHCC1 ATP6V1C1 GPD2 P2RY14 GGA2 BMP7 TMCO1 CPOX ASMT DNAJC2 HCN2 ARHGAP28 XBP1 CPSF1 CHIC2 SGCB HLA-DRA ELF5 PUM2

Gene set: CPC006 MDST8 6H-7b-cis-10.0
